Erdafitinib _BT-474
Homo sapiens, Harmonizome dataset Tahoe Therapeutics Tahoe 100M Perturbation Atlas

Erdafitinib perturbation in BT-474 cell line (Tahoe Therapeutics)

Set type: drug perturbation
Association: gene-drug perturbation associations by differential expression of gene following drug perturbation
Measurement: gene expression by RNA-seq

Increased expression (100):
- RPL23 (ribosomal protein L23)
- HSP90AB1 (heat shock protein 90 alpha family class B member 1)
- SET (SET nuclear proto-oncogene)
- ENO1 (enolase 1)
- INTS6 (integrator complex subunit 6)
- HSP90AA1 (heat shock protein 90 alpha family class A member 1)
- RPL19 (ribosomal protein L19)
- RPS3 (ribosomal protein S3)
- LDHA (lactate dehydrogenase A)
- HSP90B1 (heat shock protein 90 beta family member 1)
- RPS12 (ribosomal protein S12)
- EEF2 (eukaryotic translation elongation factor 2)
- FTH1 (ferritin heavy chain 1)
- STXBP4 (syntaxin binding protein 4)
- NDRG1 (N-myc downstream regulated 1)
- PGK1 (phosphoglycerate kinase 1)
- HNRNPA1 (heterogeneous nuclear ribonucleoprotein A1)
- SLFN5 (schlafen family member 5)
- CLTC (clathrin heavy chain)
- MCL1 (MCL1 apoptosis regulator, BCL2 family member)
- LOC112694756 (uncharaterized LOC112694756)
- RPL37A (ribosomal protein L37a)
- TMED2 (transmembrane p24 trafficking protein 2)
- SPTAN1 (spectrin alpha, non-erythrocytic 1)
- EXT1 (exostosin glycosyltransferase 1)
- HNRNPA2B1 (heterogeneous nuclear ribonucleoprotein A2/B1)
- PABPC1 (poly(A) binding protein cytoplasmic 1)
- RPL35A (ribosomal protein L35a)
- SPCS2 (signal peptidase complex subunit 2)
- DSPP (dentin sialophosphoprotein)
- SRRM2 (serine/arginine repetitive matrix 2)
- CALM1 (calmodulin 1)
- GBE1 (1,4-alpha-glucan branching enzyme 1)
- SF3B1 (splicing factor 3b subunit 1)
- GOLGB1 (golgin B1)
- BAZ1A (bromodomain adjacent to zinc finger domain 1A)
- HSPA5 (heat shock protein family A (Hsp70) member 5)
- LASP1 (LIM and SH3 protein 1)
- RPL12 (ribosomal protein L12)
- RPS8 (ribosomal protein S8)
- RAB6A (RAB6A, member RAS oncogene family)
- ZNF292 (zinc finger protein 292)
- SP100 (SP100 nuclear body protein)
- ADIPOR2 (adiponectin receptor 2)
- FAM219A (family with sequence similarity 219 member A)
- USP9X (ubiquitin specific peptidase 9 X-linked)
- HSPD1 (heat shock protein family D (Hsp60) member 1)
- UNC13B (unc-13 homolog B)
- RPL30 (ribosomal protein L30)
- RPS17 (ribosomal protein S17)
- KRT86 (keratin 86)
- BNIP3L (BCL2 interacting protein 3 like)
- ZSWIM6 (zinc finger SWIM-type containing 6)
- PLSCR2 (phospholipid scramblase 2)
- USO1 (USO1 vesicle transport factor)
- RTN3 (reticulon 3)
- ARL6IP1 (ARL6 interacting reticulophagy regulator 1)
- ALCAM (activated leukocyte cell adhesion molecule)
- SERINC3 (serine incorporator 3)
- CANX (calnexin)
- RPL7A (ribosomal protein L7a)
- HSPA8 (heat shock protein family A (Hsp70) member 8)
- STAT1 (signal transducer and activator of transcription 1)
- IFI6 (interferon alpha inducible protein 6)
- KIF5B (kinesin family member 5B)
- ATP1B1 (ATPase Na+/K+ transporting subunit beta 1)
- RPL9 (ribosomal protein L9)
- ASCC3 (activating signal cointegrator 1 complex subunit 3)
- RABGEF1 (RAB guanine nucleotide exchange factor 1)
- NUFIP2 (nuclear FMR1 interacting protein 2)
- RAB7A (RAB7A, member RAS oncogene family)
- KIF1A (kinesin family member 1A)
- GPATCH2L (G-patch domain containing 2 like)
- PTPRK (protein tyrosine phosphatase receptor type K)
- CSDE1 (cold shock domain containing E1)
- RPL31 (ribosomal protein L31)
- EIF1 (eukaryotic translation initiation factor 1)
- C6orf62 (chromosome 6 open reading frame 62)
- DYNLL2 (dynein light chain LC8-type 2)
- NPM1 (nucleophosmin 1)
- BPTF (bromodomain PHD finger transcription factor)
- RPL7 (ribosomal protein L7)
- NAP1L1 (nucleosome assembly protein 1 like 1)
- FTL (ferritin light chain)
- DYNC1H1 (dynein cytoplasmic 1 heavy chain 1)
- RACK1 (receptor for activated C kinase 1)
- YWHAB (tyrosine 3-monooxygenase/tryptophan 5-monooxygenase activation protein beta)
- ARIH1 (ariadne RBR E3 ubiquitin protein ligase 1)
- EEF1D (eukaryotic translation elongation factor 1 delta)
- GRHL1 (grainyhead like transcription factor 1)
- APLP2 (amyloid beta precursor like protein 2)
- CDK13 (cyclin dependent kinase 13)
- SMARCA5 (SNF2 related chromatin remodeling ATPase 5)
- RPS2 (ribosomal protein S2)
- SYNE2 (spectrin repeat containing nuclear envelope protein 2)
- TRPS1 (transcriptional repressor GATA binding 1)
- EGFR (epidermal growth factor receptor)
- DNAJC5 (DnaJ heat shock protein family (Hsp40) member C5)
- ZBTB20 (zinc finger and BTB domain containing 20)
- SQSTM1 (sequestosome 1)

Decreased expression (100):
- ZMYND8 (zinc finger MYND-type containing 8)
- ACACA (acetyl-CoA carboxylase alpha)
- VMP1 (vacuole membrane protein 1)
- HMGCS1 (3-hydroxy-3-methylglutaryl-CoA synthase 1)
- ITGA2 (integrin subunit alpha 2)
- CCND1 (cyclin D1)
- PTMA (prothymosin alpha)
- SHANK2 (SH3 and multiple ankyrin repeat domains 2)
- CDH15 (cadherin 15)
- ACSL3 (acyl-CoA synthetase long chain family member 3)
- RNF19A (ring finger protein 19A, RBR E3 ubiquitin protein ligase)
- SRCIN1 (SRC kinase signaling inhibitor 1)
- THSD4 (thrombospondin type 1 domain containing 4)
- NAMPT (nicotinamide phosphoribosyltransferase)
- TSC22D2 (TSC22 domain family member 2)
- PHLDB2 (pleckstrin homology like domain family B member 2)
- OSMR (oncostatin M receptor)
- GPRC5A (G protein-coupled receptor class C group 5 member A)
- PBX1 (PBX homeobox 1)
- S100A8 (S100 calcium binding protein A8)
- RARRES1 (retinoic acid receptor responder 1)
- CD55 (CD55 molecule (Cromer blood group))
- POTEF (POTE ankyrin domain family member F)
- LY6E (lymphocyte antigen 6 family member E)
- ACSS2 (acyl-CoA synthetase short chain family member 2)
- CTNND1 (catenin delta 1)
- AHNAK (AHNAK nucleoprotein)
- RBM25 (RNA binding motif protein 25)
- KIAA1217 (KIAA1217)
- GPCPD1 (glycerophosphocholine phosphodiesterase 1)
- BCAS1 (brain enriched myelin associated protein 1)
- GMDS (GDP-mannose 4,6-dehydratase)
- DOCK5 (dedicator of cytokinesis 5)
- ANKRD36C (ankyrin repeat domain 36C)
- TMEM165 (transmembrane protein 165)
- NUCKS1 (nuclear casein kinase and cyclin dependent kinase substrate 1)
- ITCH (itchy E3 ubiquitin protein ligase)
- ARID5B (AT-rich interaction domain 5B)
- SREBF2 (sterol regulatory element binding transcription factor 2)
- PMEPA1 (prostate transmembrane protein, androgen induced 1)
- S100A9 (S100 calcium binding protein A9)
- TRPC4AP (transient receptor potential cation channel subfamily C member 4 associated protein)
- NTN4 (netrin 4)
- MDM2 (MDM2 proto-oncogene)
- MUC6 (mucin 6, oligomeric mucus/gel-forming (gene/pseudogene))
- TPD52 (tumor protein D52)
- SERPINA3 (serpin family A member 3)
- NAALADL2 (N-acetylated alpha-linked acidic dipeptidase like 2)
- APP (amyloid beta precursor protein)
- CEACAM6 (CEA cell adhesion molecule 6)
- PDLIM5 (PDZ and LIM domain 5)
- ABHD17C (abhydrolase domain containing 17C, depalmitoylase)
- SCD (stearoyl-CoA desaturase)
- MYOF (myoferlin)
- DYNLRB1 (dynein light chain roadblock-type 1)
- KRT7 (keratin 7)
- NT5C2 (5'-nucleotidase, cytosolic II)
- SEMA3C (semaphorin 3C)
- CCNI (cyclin I)
- GRB7 (growth factor receptor bound protein 7)
- MDK (midkine)
- PSMB3 (proteasome 20S subunit beta 3)
- NRIP1 (nuclear receptor interacting protein 1)
- MYL12B (myosin light chain 12B)
- WSB1 (WD repeat and SOCS box containing 1)
- ELL2 (elongation factor for RNA polymerase II 2)
- PLSCR1 (phospholipid scramblase 1)
- LDLR (low density lipoprotein receptor)
- WWC1 (WW and C2 domain containing 1)
- CAB39 (calcium binding protein 39)
- INPP4B (inositol polyphosphate-4-phosphatase type II B)
- GSE1 (Gse1 coiled-coil protein)
- TMC5 (transmembrane channel like 5)
- KAZN (kazrin, periplakin interacting protein)
- TOM1L1 (target of myb1 like 1 membrane trafficking protein)
- PRR11 (proline rich 11)
- HIF1A (hypoxia inducible factor 1 subunit alpha)
- EHMT1 (euchromatic histone lysine methyltransferase 1)
- STAU1 (staufen double-stranded RNA binding protein 1)
- ACTG1 (actin gamma 1)
- ARHGAP29 (Rho GTPase activating protein 29)
- MYO1B (myosin IB)
- SHROOM3 (shroom family member 3)
- S100A14 (S100 calcium binding protein A14)
- FADS2 (fatty acid desaturase 2)
- BCAR3 (BCAR3 adaptor protein, NSP family member)
- PTK2 (protein tyrosine kinase 2)
- NEDD4L (NEDD4 like E3 ubiquitin protein ligase)
- ATP8B1 (ATPase phospholipid transporting 8B1)
- CBX3 (chromobox 3)
- CHCHD2 (coiled-coil-helix-coiled-coil-helix domain containing 2)
- WDR45B (WD repeat domain 45B)
- TENM2 (teneurin transmembrane protein 2)
- SRPK2 (SRSF protein kinase 2)
- ADAM9 (ADAM metallopeptidase domain 9)
- KLF6 (KLF transcription factor 6)
- DENND1B (DENN domain containing 1B)
- PPP2R2A (protein phosphatase 2 regulatory subunit Balpha)
- TRMT112 (tRNA methyltransferase activator subunit 11-2)
- SDC4 (syndecan 4)
